Gene list: CPC013 HA1E 6H-s1071-10.0
Species: Homo sapiens
Database: Enrichr library LINCS L1000 Chem Pert
Set type: genes differentially expressed after treatment with a drug or compound
Resource: https://clue.io/

Up-regulated or higher (57):
- PPIA (peptidylprolyl isomerase A)
- KAZN (kazrin, periplakin interacting protein)
- ITSN1 (intersectin 1)
- GAR1 (GAR1 ribonucleoprotein)
- CRYGB (crystallin gamma B)
- DTL (denticleless E3 ubiquitin protein ligase adapter)
- PEBP1 (phosphatidylethanolamine binding protein 1)
- NR0B2 (nuclear receptor subfamily 0 group B member 2)
- KCNQ2 (potassium voltage-gated channel subfamily Q member 2)
- ZNF33B (zinc finger protein 33B)
- NR4A2 (nuclear receptor subfamily 4 group A member 2)
- CRY2 (cryptochrome circadian regulator 2)
- DICER1 (dicer 1, ribonuclease III)
- SYT11 (synaptotagmin 11)
- PLPBP (pyridoxal phosphate binding protein)
- PTK2B (protein tyrosine kinase 2 beta)
- PRNP (prion protein (Kanno blood group))
- IER3IP1 (immediate early response 3 interacting protein 1)
- HSP90B1 (heat shock protein 90 beta family member 1)
- MSX1 (msh homeobox 1)
- WSB1 (WD repeat and SOCS box containing 1)
- RB1 (RB transcriptional corepressor 1)
- IGHM (immunoglobulin heavy constant mu)
- TM4SF1 (transmembrane 4 L six family member 1)
- MS4A12 (membrane spanning 4-domains A12)
- MELK (maternal embryonic leucine zipper kinase)
- NASP (nuclear autoantigenic sperm protein)
- KRT5 (keratin 5)
- ZNF83 (zinc finger protein 83)
- IL17RC (interleukin 17 receptor C)
- EHD2 (EH domain containing 2)
- UCP3 (uncoupling protein 3)
- HSPH1 (heat shock protein family H (Hsp110) member 1)
- PRDM4 (PR/SET domain 4)
- RNASEH2A (ribonuclease H2 subunit A)
- PPFIBP2 (PPFIB scaffold protein 2)
- CRYGC (crystallin gamma C)
- AQP9 (aquaporin 9)
- NPHP4 (nephrocystin 4)
- RBM15B (RNA binding motif protein 15B)
- AHCYL2 (adenosylhomocysteinase like 2)
- ICAM2 (intercellular adhesion molecule 2)
- LOX (lysyl oxidase)
- PTMA (prothymosin alpha)
- LIN7A (lin-7 cell polarity scaffold A)
- NPY (neuropeptide Y)
- IL16 (interleukin 16)
- DLD (dihydrolipoamide dehydrogenase)
- CYP2R1 (cytochrome P450 family 2 subfamily R member 1)
- AKAP13 (A-kinase anchoring protein 13)
- OR1D2 (olfactory receptor family 1 subfamily D member 2)
- LDLRAP1 (low density lipoprotein receptor adaptor protein 1)
- CDK19 (cyclin dependent kinase 19)
- XK (X-linked Kx blood group antigen, Kell and VPS13A binding protein)
- CDHR1 (cadherin related family member 1)
- DNAH9 (dynein axonemal heavy chain 9)
- BMAL1 (basic helix-loop-helix ARNT like 1)

Down-regulated or lower (46):
- ADCK2 (aarF domain containing kinase 2)
- ADD3 (adducin 3)
- ADI1 (acireductone dioxygenase 1)
- ALDH4A1 (aldehyde dehydrogenase 4 family member A1)
- APOE (apolipoprotein E)
- ARIH1 (ariadne RBR E3 ubiquitin protein ligase 1)
- ASMTL-AS1 (ASMTL antisense RNA 1)
- BLK (BLK proto-oncogene, Src family tyrosine kinase)
- BTD (biotinidase)
- CCDC33 (coiled-coil domain containing 33)
- CCDC40 (coiled-coil domain 40 molecular ruler complex subunit)
- CCT8L2 (chaperonin containing TCP1 subunit 8 like 2)
- CD3E (CD3 epsilon subunit of T-cell receptor complex)
- CEP135 (centrosomal protein 135)
- CSPG4 (chondroitin sulfate proteoglycan 4)
- CYP4B1 (cytochrome P450 family 4 subfamily B member 1)
- DHRS2 (dehydrogenase/reductase 2)
- DNAH3 (dynein axonemal heavy chain 3)
- DOK4 (docking protein 4)
- DSCR4 (Down syndrome critical region 4)
- EFCAB14 (EF-hand calcium binding domain 14)
- FAM149B1 (family with sequence similarity 149 member B1)
- FAM222B (family with sequence similarity 222 member B)
- FDFT1 (farnesyl-diphosphate farnesyltransferase 1)
- FGA (fibrinogen alpha chain)
- FGF5 (fibroblast growth factor 5)
- FXYD5 (FXYD domain containing ion transport regulator 5)
- GATA3 (GATA binding protein 3)
- GGA1 (golgi associated, gamma adaptin ear containing, ARF binding protein 1)
- GP2 (glycoprotein 2)
- GRM5 (glutamate metabotropic receptor 5)
- HADHA (hydroxyacyl-CoA dehydrogenase trifunctional multienzyme complex subunit alpha)
- HHEX (hematopoietically expressed homeobox)
- HLA-DRA (major histocompatibility complex, class II, DR alpha)
- ILK (integrin linked kinase)
- KDELR2 (KDEL endoplasmic reticulum protein retention receptor 2)
- NGRN (neugrin, neurite outgrowth associated)
- POP4 (POP4 ribonuclease P/MRP subunit)
- PSMC6 (proteasome 26S subunit, ATPase 6)
- PSMD9 (proteasome 26S subunit, non-ATPase 9)
- PTGS1 (prostaglandin-endoperoxide synthase 1)
- PVRIG (PVR related immunoglobulin domain containing)
- QTMAN (queuosine-tRNA mannosyltransferase)
- SIRT5 (sirtuin 5)
- TBC1D31 (TBC1 domain family member 31)
- TNFRSF4 (TNF receptor superfamily member 4)
